CPC002 HCC515 24H-megestrol acetate-10.0
Homo sapiens, Enrichr library LINCS L1000 Chem Pert

Set type: genes differentially expressed after treatment with a drug or compound
Resource: https://clue.io/

Up-regulated or higher (64):
- GNL3L (G protein nucleolar 3 like)
- CLSTN3 (calsyntenin 3)
- RARB (retinoic acid receptor beta)
- FOSL1 (FOS like 1, AP-1 transcription factor subunit)
- KLC2 (kinesin light chain 2)
- PEA15 (proliferation and apoptosis adaptor protein 15)
- BCL6 (BCL6 transcription repressor)
- GDF10 (growth differentiation factor 10)
- LDLR (low density lipoprotein receptor)
- GPX1 (glutathione peroxidase 1)
- LEPR (leptin receptor)
- NSUN5P1 (NSUN5 pseudogene 1)
- PHKB (phosphorylase kinase regulatory subunit beta)
- RNH1 (ribonuclease/angiogenin inhibitor 1)
- LGI1 (leucine rich glioma inactivated 1)
- PNLIPRP2 (pancreatic lipase related protein 2 (gene/pseudogene))
- CTRB2 (chymotrypsinogen B2)
- RHOV (ras homolog family member V)
- NIPSNAP1 (nipsnap homolog 1)
- GRID2 (glutamate ionotropic receptor delta type subunit 2)
- PKP3 (plakophilin 3)
- ADCY9 (adenylate cyclase 9)
- AKTIP (AKT interacting protein)
- AURKA (aurora kinase A)
- WSB2 (WD repeat and SOCS box containing 2)
- DAPK1 (death associated protein kinase 1)
- WNT7A (Wnt family member 7A)
- DYNLL1 (dynein light chain LC8-type 1)
- BTF3P11 (basic transcription factor 3 pseudogene 11)
- ZNF10 (zinc finger protein 10)
- DNAJA2 (DnaJ heat shock protein family (Hsp40) member A2)
- NR2F6 (nuclear receptor subfamily 2 group F member 6)
- PODNL1 (podocan like 1)
- REEP4 (receptor accessory protein 4)
- PMPCA (peptidase, mitochondrial processing subunit alpha)
- CD59 (CD59 molecule (CD59 blood group))
- WDR7 (WD repeat domain 7)
- BABAM2 (BRISC and BRCA1 A complex member 2)
- RREB1 (ras responsive element binding protein 1)
- GLP1R (glucagon like peptide 1 receptor)
- WIPF2 (WAS/WASL interacting protein family member 2)
- CDC27 (cell division cycle 27)
- NPEPL1 (aminopeptidase like 1)
- EDA2R (ectodysplasin A2 receptor)
- KDSR (3-ketodihydrosphingosine reductase)
- LRFN4 (leucine rich repeat and fibronectin type III domain containing 4)
- ATP5PF (ATP synthase peripheral stalk subunit F6)
- EMC7 (ER membrane protein complex subunit 7)
- FKBP1A (FKBP prolyl isomerase 1A)
- RPA1 (replication protein A1)
- NQO2 (N-ribosyldihydronicotinamide:quinone dehydrogenase 2)
- COL4A3 (collagen type IV alpha 3 chain)
- SOX11 (SRY-box transcription factor 11)
- TRIM13 (tripartite motif containing 13)
- ITGB3 (integrin subunit beta 3)
- ST3GAL6 (ST3 beta-galactoside alpha-2,3-sialyltransferase 6)
- CERS4 (ceramide synthase 4)
- PCM1 (pericentriolar material 1)
- ATP9B (ATPase phospholipid transporting 9B)
- ASRGL1 (asparaginase and isoaspartyl peptidase 1)
- HPCAL4 (hippocalcin like 4)
- DDX60 (DExD/H-box helicase 60)
- PKLR (pyruvate kinase L/R)
- HEMK1 (HemK methyltransferase 1, mitochondrial release factors N(5)-glutamine)

Down-regulated or lower (36):
- ADAMTS8 (ADAM metallopeptidase with thrombospondin type 1 motif 8)
- AFM (afamin)
- ARFIP2 (ARF interacting protein 2)
- BAX (BCL2 associated X, apoptosis regulator)
- CALU (calumenin)
- CAPN1 (calpain 1)
- CAST (calpastatin)
- CCL17 (C-C motif chemokine ligand 17)
- CLEC4M (C-type lectin domain family 4 member M)
- CPNE6 (copine 6)
- CYBB (cytochrome b-245 beta chain)
- DCAF8 (DDB1 and CUL4 associated factor 8)
- DNAH17 (dynein axonemal heavy chain 17)
- DPYD (dihydropyrimidine dehydrogenase)
- DTNA (dystrobrevin alpha)
- ERBIN (erbb2 interacting protein)
- FTSJ1 (FtsJ RNA 2'-O-methyltransferase 1)
- FUBP1 (far upstream element binding protein 1)
- GINS3 (GINS complex subunit 3)
- GMNN (geminin DNA replication inhibitor)
- HAVCR1 (hepatitis A virus cellular receptor 1)
- ITIH4 (inter-alpha-trypsin inhibitor heavy chain 4)
- MYO1F (myosin IF)
- NAXD (NAD(P)HX dehydratase)
- PIGB (phosphatidylinositol glycan anchor biosynthesis class B)
- PRNP (prion protein (Kanno blood group))
- RAB3GAP1 (RAB3 GTPase activating protein catalytic subunit 1)
- RADX (RPA1 related single stranded DNA binding protein, X-linked)
- RGS9 (regulator of G protein signaling 9)
- SATB1 (SATB homeobox 1)
- TAF4 (TATA-box binding protein associated factor 4)
- TANK (TRAF family member associated NFKB activator)
- TCF20 (transcription factor 20)
- TMCO1 (transmembrane and coiled-coil domains 1)
- TSPAN3 (tetraspanin 3)
- XBP1 (X-box binding protein 1)
